Gene list: MPLKIP
Species: Homo sapiens
Database: Harmonizome dataset CM4AI KOLF21J CRISPRi Gene Perturbation Atlas
Description: M-phase specific PLK1 interacting protein. The protein encoded by this gene localizes to the centrosome during mitosis and to the midbody during cytokinesis. The protein is phosphorylated by cyclin-dependent kinase 1 during mitosis and subsequently interacts with polo-like kinase 1. The protein is thought to function in regulating mitosis and cytokinesis. Mutations in this gene result in nonphotosensitive trichothiodystrophy. [provided by RefSeq, Nov 2009] (NCBI Entrez Gene Database, 136647)
Set type: gene perturbation
Association: gene-gene perturbation associations by differential expression of gene A following perturbation of gene B
Measurement: gene expression by RNA-seq

Increased expression (232):
FNDC7 TNFRSF9 C9orf152 GMFG GATA2 FAM228A OR7A17 CRX ARMCX5-GPRASP2 TSPAN1 BIRC3 C11orf87 RSPO3 TLX1 NEU4 SYT15 LBP TAL2 GATA5 CA6 RFPL3 MUC20 TSPAN8 PITX3 CD226
ASCL1 IL17D ANGPTL3 PCDHGA9 SLX1A ERVW-1 PSMA8 ZNF726 RD3 DOK7 CORO6 AVP PRDM16 ADRB1 CYP2C9 OIT3 CHRNA10 RSPH4A C4BPA SCRT2 PCDHA3 RS1 C1QTNF9 NPFF NKX3-2
SLC22A14 FOXL1 TPBGL GJA3 PRB4 MAP1LC3C SCRT1 MSX1 CALCA RNF113B WNT11 CLEC3A TNFRSF19 CLDN9 TBX10 CDKN2A CD274 SERPINE1 DPEP2 TAS1R1 PERM1 CSTL1 DSG3 TAS1R2 HSD3B2
MSC FOXA2 HCRTR1 TSHB PDE6A SLC6A5 NPAP1 S100B WDR87 OR5B12 SCN2B C7orf57 XCL2 DMRTC2 CALHM1 SEC14L3 TEKT5 P2RX2 KLK15 EGR3 H3C3 CHRNA1 PRR35 BCO1 VWA3B
P2RY13 AKNAD1 KCNF1 SPATA3 CPA4 CLEC4D PSKH2 ENTPD3 NUPR1 KCNV1 FGG ITGB2 IGIP DEFB109B WNT4 CLEC18A PRR20G STRC GJC2 OR52N4 SLN NKX6-2 KRTAP10-6 GNG5B GSTA1
OTOP2 ZIM2 CTSS UBXN10 CD28 H3C13 ART1 TUBB8B KCNH1 KIF4B PLAAT2 ZMYND15 SMYD1 PLEKHS1 PLA2G4D KRT15 APOD CARD9 PLPP4 GRAP2 PPY CLCA2 TTLL13 SLITRK1 TMEM275
AMER3 MAEL WDFY4 PDCL2 H2AC1 ERICH4 EFCAB9 AQP9 PPP1R14C CXCR6 QNG1 TEX13D AMIGO2 FNDC1 AKR1B15 CCDC154 JAML IGSF10 AHR CEP126 ARHGEF2 MAK16 CYP2C18 PCDH19 DISP2
CIMAP1D GSTM2 IP6K3 OR2A7 SPINK13 RAB11FIP3 PUM2 PHF12 SFXN2 ZSCAN12 ERV3-1-ZNF117 COL6A6 SIT1 TRAF3IP2 FLT3 CUEDC1 DYRK1A ASGR2 CAMK2A ROCK1 MTFMT NFATC3 ADGRL2 CRAT NPY2R
ELMOD3 FBLIM1 NOP56 ITGB3BP MEF2B PRKCZ ZNF335 ZNF597 ZNF324B DNAI2 CHD2 ZBTB49 ABCC1 PIK3CD EIF3H SCN5A SRGAP2C PHKG1 ZNF670 PFDN6 SF3B6 FGD3 KIF21A HOMEZ C12orf43
ERCC6L2 LATS2 GORAB FADS1 PRSS27 RGS8 DCK

Decreased expression (120):
ADH6 MMP3 GREB1L EPX PLIN1 IZUMO3 PMP2 CDH9 NAPSA LURAP1L FAM3D PRELP CYP2J2 PRR22 RFX6 SLC10A4 NFE2 GALNT9 FAM90A1 MREG SLC4A9 ZNF467 KCNH6 RHOXF2 SPEF2
TPPP2 MOG TRPC7 GPRC6A ODAPH TMEM225B LY6G6C GSDMA IRF2-DT LSMEM1 LRRC73 DUSP9 DNAAF1 GIPR IGSF22 SIM2 OR51B5 STRIT1 ZNF233 IL11RA TEDC1 FDXACB1 MPLKIP SLC25A19 CAMKK1
FKBP14 BTN2A2 TCP10L EMILIN2 LEFTY2 FAM178B KRT222 ART3 RAD23A DTD2 BST2 SLC25A1 SMIM29 GLS IFITM2 PPHLN1 POLM CYB5R3 CRTAP FAM229B SRP14 GNRH1 NUDT18 CBX4 DNAAF4
MARCHF3 SDF2L1 CSRP2 SUGCT TTC33 RPS2 IRS1 GCNT4 C2CD2L MLIP GABRA2 RNF152 CYTH1 ATP7A LINC02560 IZUMO1 FTSJ1 CBX1 CSGALNACT2 COL1A2 COBLL1 RPL15 CCDC34 COPE GARNL3
PSMG1 SVBP HNRNPD ZNF439 ZNF639 CYBA DUSP23 RPS19 MAN2B1 PAPSS2 IDH1 STIL KIF1C SLC4A11 TEX2 MSH2 CCDC106 AFAP1L2 NOC4L USP47
